AC-22-PZ30_0.1uM
Homo sapiens, Harmonizome dataset NIBR DRUG-seq U2OS MoA Box Gene Expression Profiles

Dose=0.1uM, Eed226, PRC2/EED targeting EED (Novartis, 123132228)

Link: https://pubchem.ncbi.nlm.nih.gov/compound/123132228
Set type: drug perturbation
Association: gene-drug perturbation associations by differential expression of gene following drug perturbation
Measurement: gene expression by RNA-seq

Increased expression (35):
RPS14, BUD31, RPS27, FAU, UBC, ATOX1, RPL37A, BLVRB, TAGLN, RPS15, UQCR11, ROMO1, CCT7, RPL38, MYL12B, MLF2, PSMB6, RPL18A, RPLP2, GSTP1, RPL18, NDUFA9, RPS29, UQCR10, NDUFB10,
NDUFA13, HDGF, RPL41, RPL35A, RPS3, MICALL2, SNRPD2, NDUFA11, SSR4, PYCR1

Decreased expression (8):
DHRS2, ZNF740, MYL6, PKM, RAB43, PPM1G, TMED9, NFKBIA
